# CPC017 A549 6H-emetine-10.0

Organism: Homo sapiens
Source: Enrichr library LINCS L1000 Chem Pert
Set type: genes differentially expressed after treatment with a drug or compound
Resource: https://clue.io/

Up-regulated or higher (141):
CERS4 HOMER2 ATP2B1 ART1 COPZ2 CALU ELF5 KRT10 XPNPEP1 CD244 ITPR1 FGF6 PGM5 TBC1D1 CDKN1C CAPN10 CENPF SYK LPCAT4 H2BC4 ATF5 HFE BEX4 GTF2E2 CDC20
GPR107 CYP4A11 AMDHD2 PAN2 UBQLN2 ANKRD10 RNF167 NPRL3 NOX4 CHD8 ASPA RERE HTR5A TRIM13 CD47 CACNG4 AKR1B1 CLDN7 GLP2R NOS3 ATP6V1F ARHGAP33 GARRE1 LILRB3 CETN1
ERAP1 G3BP1 NPAS2 MOG CAT HNF4A CCR9 PSMD9 PKP3 TAF1A EIF1AX ATXN10 ARG2 MVB12B LHCGR ATP1A1 ABCF2 DNAAF2 ALDH7A1 ABI2 DHRS7 HDAC6 ABCA5 BAP1 FBXL12
DSG2 NPHP4 JPT2 LAP3 AQP1 HAB1 RAB3GAP2 BAG4 XBP1 CCKBR MPC2 CCDC6 PRCP HNRNPH2 EPB41L1 NUDT7 BAIAP2 GUF1 FAM149B1 MIA2 ZNF821 ATAD3A ARHGAP35 KLHDC8A EI24
CA4 ECH1 EPB41L2 CEP104 CEP76 P2RY13 FRY NABP1 HNF4G KIF5C PHKB GPC1 TAF4 POLR1C CARMIL1 CD44 FMO2 EZH2 UGCG ATP11A EN1 REG1CP ARID5B PPP1CA ADRA2B
CCND2 UTP14A C11orf71 PWP1 RAD50 ACO2 CLU C6orf62 BIN2 ANKRA2 HCCS CCDC59 ADAMTS7 CYTH1 CACNG5 ANP32A

Down-regulated or lower (78):
- SUGCT (succinyl-CoA:glutarate-CoA transferase)
- DECR2 (2,4-dienoyl-CoA reductase 2)
- FERMT2 (FERM domain containing kindlin 2)
- CROCC (ciliary rootlet coiled-coil, rootletin)
- EML3 (EMAP like 3)
- DNAJB1 (DnaJ heat shock protein family (Hsp40) member B1)
- CORO1A (coronin 1A)
- MELK (maternal embryonic leucine zipper kinase)
- DKC1 (dyskerin pseudouridine synthase 1)
- H3C12 (H3 clustered histone 12)
- AP3S2 (adaptor related protein complex 3 subunit sigma 2)
- NREP (neuronal regeneration related protein)
- CYP3A4 (cytochrome P450 family 3 subfamily A member 4)
- CRY2 (cryptochrome circadian regulator 2)
- GABRP (gamma-aminobutyric acid type A receptor subunit pi)
- ATP8B2 (ATPase phospholipid transporting 8B2)
- USP14 (ubiquitin specific peptidase 14)
- ZNF783 (zinc finger protein 783)
- HSPH1 (heat shock protein family H (Hsp110) member 1)
- ERLIN1 (ER lipid raft associated 1)
- FAM135A (family with sequence similarity 135 member A)
- AKAP13 (A-kinase anchoring protein 13)
- RPL39L (ribosomal protein L39 like)
- SBSPON (somatomedin B and thrombospondin type 1 domain containing)
- HEPH (hephaestin)
- PTK2B (protein tyrosine kinase 2 beta)
- COPB2 (coat protein complex I subunit beta 2)
- NGRN (neugrin, neurite outgrowth associated)
- ZNHIT2 (zinc finger HIT-type containing 2)
- RFX5 (regulatory factor X5)
- IGHM (immunoglobulin heavy constant mu)
- SPINK2 (serine peptidase inhibitor Kazal type 2)
- CHD3 (chromodomain helicase DNA binding protein 3)
- ZSWIM1 (zinc finger SWIM-type containing 1)
- CPD (carboxypeptidase D)
- DSP (desmoplakin)
- AGGF1 (angiogenic factor with G-patch and FHA domains 1)
- BAZ2A (bromodomain adjacent to zinc finger domain 2A)
- PPP2R5D (protein phosphatase 2 regulatory subunit B'delta)
- EVA1B (eva-1 homolog B)
- AMZ2 (archaelysin family metallopeptidase 2)
- CYB561D2 (cytochrome b561 family member D2)
- EED (embryonic ectoderm development)
- ALDOB (aldolase, fructose-bisphosphate B)
- NOSIP (nitric oxide synthase interacting protein)
- FAM163A (family with sequence similarity 163 member A)
- HFE (homeostatic iron regulator)
- PNLIPRP2 (pancreatic lipase related protein 2 (gene/pseudogene))
- CENPC (centromere protein C)
- CDHR1 (cadherin related family member 1)
- CENPN (centromere protein N)
- PRY (PTPN13 like Y-linked)
- CRELD1 (CRELD disulfide isomerase 1)
- TLR4 (toll like receptor 4)
- SINHCAF (SIN3-HDAC complex associated factor)
- GH1 (growth hormone 1)
- CALR (calreticulin)
- MACF1 (microtubule actin crosslinking factor 1)
- RSU1 (Ras suppressor protein 1)
- CRLF2 (cytokine receptor like factor 2)
- ARTN (artemin)
- ZNHIT6 (zinc finger HIT-type containing 6)
- ASF1A (anti-silencing function 1A histone chaperone)
- ELK4 (ETS transcription factor ELK4)
- HMG20B (high mobility group 20B)
- COPS2 (COP9 signalosome subunit 2)
- TIMCC (TIM double twin CX3C motif chaperone)
- FAM174B (family with sequence similarity 174 member B)
- CUL3 (cullin 3)
- CRISP3 (cysteine rich secretory protein 3)
- BRD4 (bromodomain containing 4)
- ATP5PO (ATP synthase peripheral stalk subunit OSCP)
- RETREG2 (reticulophagy regulator family member 2)
- CRK (CRK proto-oncogene, adaptor protein)
- ZNF586 (zinc finger protein 586)
- AOAH (acyloxyacyl hydrolase)
- GPR88 (G protein-coupled receptor 88)
- ADAMTS2 (ADAM metallopeptidase with thrombospondin type 1 motif 2)
